Organism: Homo sapiens
Source: Harmonizome dataset Carcinogenome Chemical Perturbation Carcinogenicity Signatures
Set type: small molecule perturbation
Association: gene-small molecule perturbation associations by differential expression of gene following small molecule perturbation
Measurement: gene expression by L1000 assay

Increased expression (33):
NR1H2, CSK, INPP4B, HERC6, SLC27A3, PLSCR3, ADGRE5, ANO1, PPARG, CCL2, SNAP25, SATB1, MLLT11, NUDT9, TREM1, NFATC4, LOC122526780, KIF14, CHN1, GNAI2, EVL, CDC45, GPER1, CCNF, GARRE1,
MAP7, SIRT3, OSBPL9, CORO1A, HYOU1, FIBP, SSBP2, TBP

Decreased expression (23):
- OXA1L (OXA1L mitochondrial inner membrane insertase)
- LDHD (lactate dehydrogenase D)
- CCNB2 (cyclin B2)
- DNTTIP2 (deoxynucleotidyltransferase terminal interacting protein 2)
- TUBB6 (tubulin beta 6 class V)
- CDKN1B (cyclin dependent kinase inhibitor 1B)
- TRIB3 (tribbles pseudokinase 3)
- TLCD3A (TLC domain containing 3A)
- IDH1 (isocitrate dehydrogenase (NADP(+)) 1)
- GNAS (GNAS complex locus)
- ACAA1 (acetyl-CoA acyltransferase 1)
- CCNB1 (cyclin B1)
- GRB7 (growth factor receptor bound protein 7)
- STARD3 (StAR related lipid transfer domain containing 3)
- PKIG (cAMP-dependent protein kinase inhibitor gamma)
- EDN3 (endothelin 3)
- UBE3C (ubiquitin protein ligase E3C)
- PPOX (protoporphyrinogen oxidase)
- HLA-DMA (major histocompatibility complex, class II, DM alpha)
- HERC2 (HECT and RLD domain containing E3 ubiquitin protein ligase 2)
- CDCP1 (CUB domain containing protein 1)
- TCEAL9 (transcription elongation factor A like 9)
- PGAP3 (post-GPI attachment to proteins phospholipase 3)

Set: CRCGN014_HEPG2_3H:L14
phenobarbital, sodium 40.0 um perturbation at 3 h in HEPG2 (Carcinogenome)
